# Ret KO mouse GSE32093 sample 1441

Organism: Mus musculus
Source: Enrichr library Gene Perturbations from GEO
Set type: genes differentially expressed after knockdown, knockout, mutation or overexpression of the named gene
Resource: http://www.ncbi.nlm.nih.gov/geo/

Up-regulated or higher (310):
1110038B12Rik, 1110059G10Rik, 2410006H16Rik, 2610524H06Rik, 2810405F15Rik, Acat1, Ackr3, Actn3, Adcy2, Ahsp, AI593442, Alcam, Alyref, Alyref2, Amotl2, Anapc13, Ap3s1, Apold1, Arpc3, Asah1, Atf4, Atp5f1e, Atp5mc2, Atp5mk, Atp5pd,
Atp5pf, Atp6v0e, Atp6v1f, Atxn7l3b, B2m, B4galt7, Bmper, Btf3, C1qb, Capn6, Capns1, Ccn1, Cdh11, Cdkn1c, Cep20, Cfdp1, Cfh, Chchd10, Cirbp, Clk1, Clk3, Cmtm3, Col1a1, Col1a2, Col2a1,
Col3a1, Col6a1, Col6a2, Commd3, Cope, Copz2, Cox4i1, Cox6a1, Cox7a2l, Coxfa4, Crabp1, Crabp2, Csdc2, Cst3, Ctsd, Ctss, Cuedc2, Cxcl12, D430019H16Rik, Dancr, Dbp, Dctn2, Dmac1, Dnm3os, Dusp1,
Dynlt1a, Ech1, Eci2, Efemp1, Egr1, Eid1, Eif1b, Eif2s3x, Eif3f, Eif4a2, Emp3, Erdr1x, Ergic3, Etfb, Fam120aos, Fat4, Fis1, Fos, Fosb, Foxc1, Foxd1, Fth1, Fxyd1, Gabarap, Gas1,
Gas5, Gba1, Get3, Ghr, Gm11627, GM19831, GM20249, Gm3150, Gm5643, Gm5805, Gm9958, Gnl2, Gpc3, Gpx1, Gpx8, Grcc10, Grina, Gsta4, Gstm5, Gtf2a2, Gucy1a1, Guk1, H2ac23, H2bc4, H3f3a,
H3f3b, H3f5, Hba-a2, Hbb-b1, Hcfc1r1, Hexa, Hint2, Hmox2, Hnrnpa1, Hnrnpl, Hoxa10, Hoxc10, Hsd17b10, Id1, Id2, Imp3, Iigp1, Immp1l, Inafm1, Irf2bp2, Iscu, Islr, Jun, Kbtbd2, Kctd15,
Klf4, Klf6, Ldb2, Lgals1, LHFP, LOC100504128, LOC100504949, LOC106740, Lyrm2, Lyrm4, Maf, Maf1, Maged1, Maged2, Mbd6, Mcu, Meox2, Mfap4, Mgp, Micos10, Micu2, Mir100hg, Mirlet7d, Mn1, Mpnd,
Mrfap1, Mrpl33, Mxd4, Mxra8, Naa20, Naca, Naxe, Ndufa1, Ndufa3, Ndufb10, Ndufb11, Ndufb4c, Ndufv1, Nenf, Nfia, Nfu1, Nnat, Nr2f1, Nrep, Nsmce1, Nudt3, Oaz1-ps, Oaz2, Id3, Oser1,
Ost4, Pafah1b3, Pam16, Pax1, Pcbd2, Pcdh8, Pdia4, Pex39, Pfn1, Phpt1, Piezo2, Pink1, Pkdcc, Pnrc1, Ppib, Ppic, Ppp1ca, Ppp1r14a, Ppp4c, Prdx3, Psmb5, Psme2, Ptger4, Pttg1ip, Qrich1,
Rbp1, Rcn3, Reep5, Rhob, Rnaset2a, Romo1, Rpl14, Rpl32, Rpl36, Rpl6, Rpl7a, Rplp0, Rplp2, Rps11, Rps14, Rps18-ps6, Rps19, Rsl24d1, Rxrb, S100a10, S100a11, Sap30, Sap30l, Saraf, Scnm1,
Sdc4, Sdf2, Selenow, Septin9, Serf1, Serpinh1, Sfrp2, Sfxn3, Sgk1, Shisa2, Shisa3, Shkbp1, Slc18b1, Slc26a7, Slc4a2, Smarcb1, Smim48, Sncaip, Sned1, Snhg8, Snrnp25, Snrnp27, Snrpd2, Snrpd3, Snrpe,
Socs3, Srp14, Srsf9, Stmp1, Stoml2, Sub1, Sulf1, Sumo2, Svbp, Tceal8, Tceal9, Tcim, Tgfbi, Tmem176a, Tmem176b, Tmem198b, Tmem223, Tmem256, Tmsb4x, Tpbg, Tpm2, Trappc2l, Tspan31, Twist1, Txnip,
Ube2c, Ube2d1, Uqcc5, Uqcrh, Vdac3, Vps37d, Xist, Zfas1, Zfp579, Zfp703

Down-regulated or lower (290):
2600001M11Rik, 2610318N02Rik, 3010003L21Rik, 5830408B19Rik, Aars1, Acta2, Actc1, Adam12, Adamts20, Ahcy, Ajuba, Akr1b1, Aldh1a2, Anp32b, Anp32e, Arg1, Arhgap11a, Arhgap5, Arhgdia, Asf1b, Asns, Atf1, Atp5mc3, Atp6ap2, AU020206,
Basp1, BC094435, Bcat1, Bend3, Bex1, Bex4, Bnip3, Btaf1, Calb1, Calr, Ccne1, Cct5, Cct6a, Cd81, Cd83, Cdc6, Cdca7l, Cdh1, Cdk1, Cdk8, Chaserr, Chchd4, Chordc1, Cldn12, Cldn6,
Cldn7, Cldn8, Clspn, Cnn2, Col18a1, Col4a1, Commd10, Cpe, Cpsf4, Cse1l, Ctbp1, Ctps1, Cxcr4, Cyp1b1, Dcp2, Ddb1, Ddit4, Ddx3y, Dhcr7, Dhx40, Dis3, Dkc1, Dlk1, Dnah11, Dnaja1,
Dnmt1, E330027M22Rik, Ect2, Ei24, Eif2s3y, Eif3a, Eif5, Eif5a, Elovl5, Emx2, Eno3, Esrp1, Ezh2, Fam98a, Farsb, Fasn, Fat1, Fbl, Fen1, Fev, Fhl1, Fnbp1l, Fndc3c1, Foxp4, Gata3,
Gga2, Gm11847, Gm14434, GM19420, Gm19579, GM19586, GM20253, Gm3373, Gm4076, Gm6793, Gm9790, Gmps, Gnl3, Golm1, Gpc1, Gpr15lg, Gxylt1, H2bc13, Hacd3, Hat1, Haus3, Hbb-bh1, Hdgf, Hk2, Hmgcs1,
Hnrnpa3, Hnrnpll, Hnrnpu, Hoxb5os, Hoxb8, Hoxd13, Hpcal1, Hpgd, Hprt1, Hsd11b2, Hsp90aa1, Hsp90b1, Hspd1, Iars1, Idh1, Idi1, Ift74, Igdcc3, Insig1, Ints7, Ipo11, Ireb2, Isl1, Iws1, Kdm2b,
Kpna2, Kpnb1, Krt18, Krt8, Larp4, Lbr, Ldha, Lin28a, Lmnb1, LOC100045848, LOC100505088, LOC100505168, Lratd2, Lsm14b, Mak16, Mal2, Mars1, Mcm3, Mcm4, Mdc1, Mest, Mki67, Morf4l1-ps1, Mreg, Mrps22,
Msmo1, Mtap, Mthfd1, Naa15, Nap1l1, Nap1l4, Naxd, Ncapg, Nckap1, Nlk, Nop56, Nop58, Nsun2, Nucleolin, Pacsin2, Pbdc1, Pbk, Pcna, Pde3b, Pdgfc, Pdzrn3, Peg10, Pf4, Pgam1, Pin4,
Pkm, Plch1, Pls3, Pnp, Pnp2, Pole, Polr2b, Polr2l, Pou3f3, Ppa1, Ppid, Ppip5k2, Prc1, Prr13, Psat1, Psmc4, Psmd12, Psmd2, Ptch1, Ptpn23, Lars1, Pmp22, Ranbp1, Rap1a, Rc3h1,
Ret, Rexo2, Rfwd3, Rnf40, Rpa1, Rpl23a, Rprm, Rps23, Rps27a, Rrm2, Sall4, Samtor, Scd1, Shcbp1, Slc25a13, Slc25a5, Slc2a1, Slc2a3, Slc30a9, Slc7a6, Smc4, Snord47, Snrpb, Spsb4, Srm,
Srpk1, Ssb, Sst, Stk4, Supt16, Taf13, Tagln, Taldo1, Tcp1, Tek, Tex30, Tfap2a, Tigd3, Timm23, Timm8a1, Tjp1, Tmem181b-ps, Tomm34, Tpm4, Trim28, Trim59, Ttc13, Tuba1b, Tubb1, Upf1,
Uso1, Usp10, Uspl1, Uxt, Vim, Vwf, Wasf1, Xpo1, Zfp275, Zfp35, Zfp691, Zfp955a, Zgrf1, Zmpste24, Zranb2

Study: GSE32093
